Organism: Homo sapiens
Source: Enrichr library LINCS L1000 Chem Pert
Set type: genes differentially expressed after treatment with a drug or compound
Resource: https://clue.io/

Up-regulated or higher (106):
BATF, HEG1, GALR2, ATP6V1D, TOB2, ACLY, KRTAP9-9, CRISP1, HTR3A, EFCAB11, GINS3, ATG12, APOBEC3A, DST, NRSN2, CDK1, ATN1, DNAH3, ALDH7A1, HIGD1B, ARHGAP28, PTPRC, BNIP3, CPN2, GGA2,
AOX1, WASHC3, TLL2, COPS8, ARID1A, ESYT1, ATP6V1F, CCDC40, CPOX, CA12, CPNE6, AGRN, APBA1, APOE, BBIP1, CYP1A2, C2CD2L, AURKA, CTNNA1, PROS1, C1orf35, ETAA1, AAK1, FPGS, RADX,
EPAS1, MTERF3, IRS1, ACKR4, C6orf47, EDA, IKZF1, CHCHD7, ALMS1, DLEC1, DSG2, ABCA2, GSTM1, PLS1, IGHM, CCDC91, ABCA3, CCNA1, JTB, ETF1, EI24, SLC25A5, NPM1, ARIH1, XK,
COL1A1, NABP2, DMWD, GOLGB1, ZNF821, ATG3, IL27RA, AP1S1, NAXD, CACNB1, CCDC144A, PGM1, ABHD11, FERMT2, PRSS53, PSMA7, COCH, GADD45A, KLHL26, RETREG2, HTRA1, BMP10, PCM1, TMEM97, SYNRG,
NOTCH1, ASAP3, OLFML2B, CNOT3, CYP2A6, CLDN15

Down-regulated or lower (95):
AASDHPPT, ABL2, ACTR2, ACYP2, ADGRE3, ADM, ADSS2, AGK, AGRP, AIMP2, ALOX12, AP1M2, AP3D1, ARHGAP25, ARHGAP28, ARHGAP44, ARID5B, ARL3, ATG9A, ATP6V1D, B3GALT1, BAHCC1, BGN, C11ORF48, C2CD2,
CASP3, CDH18, CDK5RAP3, CHD3, CREB3L1, CSPG5, CUL4B, CUL9, CYP2A7P1, DAXX, DDX3X, DMAC2L, DPY19L2P2, DSP, DUSP4, DYRK1B, EIF3M, EIF4A1, ELK4, ERLIN1, FDFT1, FGA, FHL2, GAA, GALE,
GAPDH, GDI2, GMIP, GNPDA1, GRIN1, H3C8, HFE, HINT1, HNRNPA3, HNRNPA3P1, HRC, HROB, IFNGR1, IL21R, IL4R, JMJD6, JPT2, KNG1, LINC01565, LPCAT4, LYRM1, MMP1, MMP2, MYO1F, NRP2,
NUS1P3, NUSAP1, OXA1L, PHKG2, PTPN1, RAC2, RECK, RFX5, RPN1, SFN, SH3BP5, SMIM2, TIPARP, TMEM258, TNPO2, TP53BP1, TSKU, UBE2J1, ZNF324, ZNF395

Gene set: CPC019 HA1E 6H-BRD-A94377914-10.0
